# Almitrine

Organism: Homo sapiens
Source: Enrichr library LINCS L1000 Chem Pert Consensus Sigs
Set type: genes differentially expressed after treatment with a drug or compound
Resource: https://maayanlab.cloud/sigcom-lincs/#/Download

Up-regulated or higher (247):
A2M, ABCC5, ABHD3, ADCY1, ADGRG2, ADGRG6, AEBP1, ALDOB, AMDHD2, ANK2, ANPEP, ANXA10, ARHGAP29, ARMCX1, ARMCX2, ARMCX3, ASAP2, ASNS, ASPN, ASS1, BEX3, BGN, BOP1, CA12, CA2,
CALB1, CBS, CCNE2, CD36, CDC20, CDH19, CDH6, CDV3, CEP170, CFB, CHAC1, CHL1, CHN2, CLIC5, CLNS1A, COL16A1, COL3A1, CPVL, CXCL12, CXCL14, CXCL2, CYCS, CYP3A5, CYTIP, DCLK1,
DEGS1, DENND1B, DIPK1A, DLD, DMBT1, DOK5, DTL, ECI2, EEF1A2, ENPEP, EPCAM, ERBIN, ESR1, EVI2A, EXT1, F12, FABP1, FABP5, FCGBP, FMO1, FRZB, FUT1, G3BP1, GCC2, GMFB,
GOLGA8A, GOLGA8H, GRB14, GREM1, GSTA1, GTSE1, HAPLN1, HNRNPA1, HOMER2, HOXB2, HOXB6, HOXC10, HOXC6, IL1RAP, IL6, ITGB1BP1, ITM2C, JCHAIN, KDELR3, KDM6A, L1CAM, LAMB1, LAMP5, LDLRAD4, LGALS4,
LMNB1, LSM5, LUM, LXN, LY6E, LYPLA1, MAGEA12, MAGEA3, MATN2, MBP, MCF2L, MCL1, MCM4, MCM6, METTL9, MGLL, MLANA, MMP11, MOK, MRPL15, MT1F, MT1H, MT1M, MT1X, MT2A,
MTHFD2, MTR, MXRA5, MXRA8, MYC, MYH10, MYRF, NAA40, NDN, NELL2, NES, NID1, NNMT, NOTCH2NLA, NPAS2, NPIPB3, NPY1R, NR2C1, NVL, OGT, OLFML2A, OSBPL8, PCCB, PCK1, PCK2,
PCLAF, PDGFC, PDGFRA, PDZK1, PEG10, PHLDA1, PIK3C2B, PLA1A, PLAAT4, PLAC8, PLAT, PLEKHA5, PLIN2, PLXNC1, POSTN, PPFIBP2, PPP1R1A, PRKDC, PSAT1, PTPN3, PTPRZ1, RASGRP2, RBM26, RBM34, RCOR3,
RET, RGS1, RGS4, RGS5, RNF128, RPIA, RRM1, RRM2, RTN1, RTN2, SAMSN1, SCG2, SCGB2A1, SCN3A, SCNN1A, SCUBE2, SEMA5A, SERPINA1, SERPINE2, SFRP1, SGCE, SHMT2, SLC20A1, SLC25A37, SLC26A2,
SLC30A1, SLC3A1, SLCO4A1, SMC1A, SNAI2, SOX10, SPINK1, SPON2, STK10, STUB1, SUCLG2, TAGLN, TBL1XR1, TCEA1, TCN1, TFF1, THAP11, THBD, THBS1, THBS2, THY1, TIMM9, TM4SF4, TMEM131, TMEM176A,
TMEM176B, TNFRSF17, TNS3, TOM1L1, TOP2A, TRAF5, TUBB2B, TYMS, U2SURP, UCP2, UGCG, VCAN, VEGFA, VNN1, XPOT, ZBTB20, ZC3HAV1, ZFAND1, ZNF586, ZNF721, ZNF83, ZSCAN18

Down-regulated or lower (241):
ACACA, ACOT9, ACTC1, ADI1, ADO, AK1, AKR1C1, AKR1C2, ALDH2, ALOX5AP, AMACR, ANXA2, ANXA3, AP2M1, AQP4, ARL6IP5, ARPC5, ATP6AP1, ATP6V0D1, ATP6V0E1, AUTS2, BASP1, BCAP31, BTG1, BUD23,
CAMK2G, CAPNS1, CAPZB, CAV1, CCL4, CCL5, CCNB2, CCR1, CD14, CD59, CD74, CD9, CDKN1A, CEACAM6, CES1, CETN2, CFAP298, CHI3L1, CITED2, CLIC3, CLU, COMT, COPE, CRK, CSF2RB,
CSGALNACT1, CST3, CSTA, CSTB, CTSS, CX3CR1, CXCL10, CYB5A, CYBB, DACH1, DCTN3, DDOST, DDX3Y, DHCR24, DHRS2, DHRS3, DIABLO, DIXDC1, DPM3, DRC9, E2F2, EFNB2, EIF1AY, EIF4A3, ELOVL5,
ENO1, EPHB2, EPHX1, ERAP2, ERBB4, ERG28, FAM171A1, FGFR3, FOXC1, FUCA1, FXYD3, G6PD, GABARAPL1, GADD45G, GALNT7, GATA2, GDE1, GJA1, GLUL, GPNMB, GPX3, GSN, GSTP1, GSTZ1, GZMB,
HLA-DRA, HLA-DRB1, HMGB3, HMGCS1, HOPX, HPGDS, HSD11B1, HSPB1, HSPB8, IGFBP6, IL1RN, IRF6, JUNB, JUP, KDM5D, KIF1B, KIF5C, KRT13, KRT15, KRT5, KRT7, KYNU, LBH, LGALS1, LGR5,
LHFPL2, LIMCH1, LMO3, LRRN3, LTF, MALL, MAP7, MARCO, MBD2, MCOLN1, METRN, MGST3, MMP12, MMP9, MS4A6A, MSMO1, MXRA7, MYB, MYO6, NARF, NBL1, NCF4, NDP, NEFH, NFATC3,
NKX2-1, NMB, NMT2, NPC2, NR1H2, NSDHL, ODC1, PERP, PFKL, PFKP, PGAM1, PGC, PGD, PI3, PKIG, PKM, PLPP3, POLR2J, POR, PRDX1, PRMT1, PSAP, PYGB, RAB5C, RBP1,
REEP5, RHOC, RNASE1, RPN2, RPS4Y1, RRAS, S100A12, S100A2, S100A7, S100A8, S100A9, SAT1, SCD, SCEL, SCGB1A1, SCPEP1, SEC14L2, SERPINA3, SERPIND1, SESN1, SFTPA2, SFTPB, SFTPC, SFTPD, SIK1,
SLC15A2, SLC1A3, SLC25A14, SLPI, SNAP25, SNX11, SORBS2, SPTSSA, STAP2, STAR, STIMATE, STK38L, SYNJ2, TACSTD2, TARP, TCIM, TCTN3, TENT5A, TIMM22, TKT, TNFAIP2, TNFRSF12A, TNFSF10, TNFSF13, TPD52L1,
TPM4, TPSAB1, TPSB2, TSPAN5, TSPO, TUBA4A, TUFT1, TYROBP, UBL5, UCHL1, VCL, VCP, VSIG4, VSNL1, WBP1L, YME1L1
